# Reawakening Dormant Modified Lipids GSE153944 1

Organism: Mus musculus
Source: Enrichr library RNAseq Automatic GEO Signatures Mouse
Set type: genes differentially expressed between conditions of a GEO RNA-seq study

Up-regulated or higher (250):
Exosc8 S100a16 Lin54 Atad2 Nuf2 Rfc4 Mipep Gchfr Slc25a24 Polr2d Kifc1 Pclaf Hdlbp E2f2 Fmn1 Gcnt1 Efcab11 Bin1 Ckap2l Adh7 Tmem88 Dlgap5 Prps1 Cops8 Vamp3
Nol7 Cenpq Cenpl Kntc1 Spire1 Kif14 Kif18b Nsl1 Kif23 Bub1b Uqcr10 Ralgps2 Arhgap19 Cox5b Lmo7 Mcm5 Vdac1 Anp32e Exosc2 Sod2 Dnajc15 Timm22 B4galt6 Dut Epb41l4a
Snrpn Prim1 Rps2-ps10 Gsr Arf2 Cep192 Xpo4 Zfp948 Cdk2ap2 Mcc Eif3j1 Commd1 Cdk1 Gm10175 Hat1 Gm13237 Capn2 Amd1 Polq Zdhhc2 Ldha Cmss1 ADSS Ube2t Myg1
Cks1b Sgo1 Dis3 Stil Cdca8 Lgals3 Prr11 Exosc7 Rspo3 Asf1b Mboat1 Tmem62 S100a10 Anxa2 Nusap1 Gcat Gldc Emb Ncapg Anln Me2 Cenpe Gpr39 Rad21 Racgap1
Psmc3ip Cdc25b Nemp1 Coro2a Pbx3 Ca12 Rbm8a Kpna2 Rps3a3 Gm15452 Wnt10b Bub3 Fermt2 Pkm Ndc80 Adgrl2 Angptl4 Oip5 Kif11 Serp2 Fas Gm6311 Rbl1 Stip1 Prkar2a
Emilin2 Lin9 Smc4 Aida Cdca2 Cep55 Morn4 Ppp2r2a Arhgap11a Tlcd3a Surf4 Loxl2 Trip13 Tra2b Sec24d Lbr Hmgb2 Ppp1r7 Hmgn5 Abi2 Plk2 Ticrr Kif18a Gas2l3 Fkbp2
Top2a Cdc25c Per2 Ccnb2 Cenpf Gpd2 Efemp1 Flnb Recql4 Bora Cenpn Ube2c Mcm10 Fam20b Incenp Cks2 Depdc1a Tsen15 Banf1 Dtl Suv39h2 Dusp14 Ska1 Cdkn3 Tacc3
Ppbp Epb41l1 Nid1 Metrn Wdhd1 Rpp30 Psmb7 Lrrc59 Aurkb Ccna2 Aebp1 Knstrn Gpsm2 Blmh Hsp90b1 Elf3 Stxbp6 Ehd1 1700066M21Rik Nek2 Degs1 Ybx1 Krt19 Oxnad1 Ngef
Ywhae Ppp2r5d Kif4 Mal Decr1 Cldn6 Plk4 2700099C18Rik Aurka Prc1 Pbk Jade1 Cenpa Nectin3 Mtln Mki67 Cenpw Slc16a1 Nucks1 Tubb6 Tmem97 Ccnb1 Serpine1 Psmc3 Pmpca
Acan Gde1 Slitrk5 Hmmr Eno3 Tram1 Ube2s Egfr Spc24 Usp37 Ndc1 Dock5 Bub1 Uap1 Diaph3 Atp5mc1 Hpse Syt14 Tpx2 Aspm Knl1 Ahcy Ect2 Arl6ip1 Samhd1

Down-regulated or lower (250):
Gap43, Col6a2, Lmo1, Ccn4, Islr, 2810047C21Rik1, Dpp7, Loxl3, Prr5l, Mmp13, Mmp3, Trp53inp2, Arrdc4, Dusp16, Tm4sf1, Hyal1, Ttc12, Gpnmb, B4galt4, Tbc1d9, Srgap1, Txndc16, Plcl1, Ca5b, Hspb8,
Pard6g, Gipc2, Rassf8, Gm14322, Armcx3, Ifit2, Slc4a4, Mims2, Zfp810, Hsd3b7, Akr1c18, Fkbp10, Tmod2, Etfbkmt, B2m, Cldn18, Psap, Lrp1, Sprr1a, Tgfb3, Col11a1, Zfp354c, Bdh2, Rin2, Sp4,
Slc17a5, Tgfbr3, Gtf2a1, Tfpi, Tpp1, Zfp951, Lad1, Tpm2, Ifi47, Chst15, Trpv4, Arhgap29, Eif2s3y, Sema3f, Cdh10, Twist1, Stc1, Rnf144b, Nipsnap1, Tmem106b, Tnfrsf22, Marveld2, Plpp3, Pitpnm3, Zbtb26,
Sowahb, Lrrn1, Mgat4a, Magi2, Cd38, Ap5z1, Pcdhb19, Ddx3y, Abca1, Nfe2l3, Ypel1, Aga, P3h4, Ifitm10, Hspb1, Ctla2a, Rnf182, Ppargc1a, Zfhx4, BC106179, Phyh, Vgll4, Trim2, Thsd7a, Mark1,
Krtap4-25, Colec12, Zfp386, Cttnbp2nl, Scarf2, Slc9a7, Ptges, Adgrf5, Arhgef25, Znrf1, Irx1, Cxcl12, Cdk5, Slc35f2, Ogn, Afap1, Kif26b, Lef1, Rhoq, Zfp677, Ano10, Gbp9, Mmp10, Igbp1, Serpinb9b,
Mafb, Fut8, Gpc4, Ctps2, Gabre, Zkscan1, Entrep2, Sprr2j-ps, Cyria, Zfp113, Gm7977, Ifitm3, Rbpms, Selp, Zfp512, Nox4, Npr2, Dact2, Tceal8, Mxra8, Tcaf1, Slc5a7, Bhlhb9, Hykk, Rangrf,
Tmem150a, Washc2, Garnl3, Krt23, Slc40a1, Lipo3, Plcb4, Pcdhb16, Ppp1r9a, Fzd1, Lpcat2, Medag, Gramd1a, Cdh6, Ank3, Obsl1, Insm1, Zbtb33, Foxa1, Kdm5d, Zfp937, Sgms2, Tia1, Serf1, Angptl2,
Adra2a, Nptx1, Bmyc, Pkhd1, Gas6, Ccn3, Hs3st3a1, Scn5a, Nbl1, Fblim1, Casp12, Rnf157, Megf10, Kctd15, Il18, Myo1b, Galnt11, Srrm4, Sox7, Tnfsf12, Pcdhb17, Mex3a, Pter, Inhbb, Cdh15,
Itgb8, Col16a1, Snap25, Ptpn13, Ltbp4, Pdzd4, Msx2, Lmcd1, Klhl22, Epha5, Arhgap6, Clec2d, Zfp422, Creb5, Slc13a4, Cd1d1, Pappa, Prl, Dcun1d4, Uty, Sned1, Exph5, Cfap20dc, Dennd2a, Myo5c,
Fgfr1, Gatm, Gm8113, Chic1, Pla2g7, Armc10, Aim2, Ly6c1, Flrt2, Pdgfra, Ulk1, Sox5, Thbd, Avl9, Ankra2, Nme4, Neo1, Pcdhb20, Unc13c, Sel1l3, Pcdhgb5, St6gal1, Cln3, Sesn3, Mamdc2

Study: GSE153944
